# Nafamostat (mesylate)_AsPC-1

Organism: Homo sapiens
Source: Harmonizome dataset Tahoe Therapeutics Tahoe 100M Perturbation Atlas
Set type: drug perturbation
Association: gene-drug perturbation associations by differential expression of gene following drug perturbation
Measurement: gene expression by RNA-seq

Nafamostat (mesylate) perturbation in AsPC-1 cell line (Tahoe Therapeutics)

Increased expression (100):
AKAP12, RPS2, VCL, RPL4, EIF1, ERRFI1, VCAN, EZR, MYOF, DOCK5, RPS12, SQSTM1, RBM39, RPL12, SLC20A1, RPS6, EFNA5, RPL37A, CEACAM1, RPS3, RPS8, PRRC2C, ETS1, BCL2L1, ABTB2,
PLEC, RPL23, SPTBN1, RPL26, SRRM2, UACA, RPLP1, PPP1R15A, DCBLD2, OGA, PLAUR, HSP90AB1, RPL35A, CAB39, LMTK2, WWC1, HSP90AA1, FOXO1, YWHAG, ANXA11, RPL37, B2M, TJP1, RBM25, RABGEF1,
RACK1, RPL34, KTN1, LUC7L3, DUSP4, PTMA, HSP90B1, RPS27, TXNRD1, FTL, RPL5, AGAP1, KLF7, NPM1, ARPC1B, SLC5A3, EIF5B, TUFT1, SLC38A2, RPS19, NFAT5, SMAD3, TMSB10, RPL9, ERO1A,
RPLP2, RPL31, RPL30, EIF3A, NCOA3, TRIO, RTN4, NAP1L1, SEMA3B, STAT1, ZNFX1, H1-0, DSPP, PMEPA1, KLF6, MYO6, KCNK1, TAF1D, RPL36, TOP1, SEPTIN9, FGD6, IFI6, RPS14, MTUS1

Decreased expression (100):
- MUC17 (mucin 17, cell surface associated)
- NDRG1 (N-myc downstream regulated 1)
- DHRS9 (dehydrogenase/reductase 9)
- GAPDH (glyceraldehyde-3-phosphate dehydrogenase)
- F3 (coagulation factor III, tissue factor)
- POTEF (POTE ankyrin domain family member F)
- MBOAT2 (membrane bound glycerophospholipid O-acyltransferase 2)
- HMGA1 (high mobility group AT-hook 1)
- MXD1 (MAX dimerization protein 1)
- FLNB (filamin B)
- TRRAP (transformation/transcription domain associated protein)
- ITGA2 (integrin subunit alpha 2)
- ARPC1A (actin related protein 2/3 complex subunit 1A)
- LPGAT1 (lysophosphatidylglycerol acyltransferase 1)
- GFPT1 (glutamine--fructose-6-phosphate transaminase 1)
- UBA6 (ubiquitin like modifier activating enzyme 6)
- TMBIM1 (transmembrane BAX inhibitor motif containing 1)
- KLK10 (kallikrein related peptidase 10)
- INPP4B (inositol polyphosphate-4-phosphatase type II B)
- CD55 (CD55 molecule (Cromer blood group))
- SLC35F3 (solute carrier family 35 member F3)
- UBE2H (ubiquitin conjugating enzyme E2 H)
- UBC (ubiquitin C)
- LDHA (lactate dehydrogenase A)
- PGK1 (phosphoglycerate kinase 1)
- PERP (p53 apoptosis effector related to PMP22)
- RAB1A (RAB1A, member RAS oncogene family)
- HERC4 (HECT and RLD domain containing E3 ubiquitin protein ligase 4)
- GPRC5A (G protein-coupled receptor class C group 5 member A)
- COPB1 (coat protein complex I subunit beta 1)
- RICTOR (RPTOR independent companion of MTOR complex 2)
- FUT8 (fucosyltransferase 8)
- TXNIP (thioredoxin interacting protein)
- NPSR1 (neuropeptide S receptor 1)
- DSG2 (desmoglein 2)
- BIRC6 (baculoviral IAP repeat containing 6)
- BAIAP2L1 (BAR/IMD domain containing adaptor protein 2 like 1)
- SKAP2 (src kinase associated phosphoprotein 2)
- ITPRID2 (ITPR interacting domain containing 2)
- RALGPS2 (Ral GEF with PH domain and SH3 binding motif 2)
- TAOK3 (TAO kinase 3)
- BNIP3L (BCL2 interacting protein 3 like)
- MARK3 (microtubule affinity regulating kinase 3)
- ATP2B4 (ATPase plasma membrane Ca2+ transporting 4)
- HYCC2 (hyccin PI4KA lipid kinase complex subunit 2)
- KCMF1 (potassium channel modulatory factor 1)
- COPA (coat protein complex I subunit alpha)
- SPDYA (speedy/RINGO cell cycle regulator family member A)
- CD59 (CD59 molecule (CD59 blood group))
- ANTXR2 (ANTXR cell adhesion molecule 2)
- GREB1L (GREB1 like retinoic acid receptor coactivator)
- DIAPH2 (diaphanous related formin 2)
- WASF2 (WASP family member 2)
- SEC31A (SEC31 homolog A, COPII component)
- SMNDC1 (survival motor neuron domain containing 1)
- APLP2 (amyloid beta precursor like protein 2)
- CALU (calumenin)
- CYP51A1 (cytochrome P450 family 51 subfamily A member 1)
- LY6E (lymphocyte antigen 6 family member E)
- ARF4 (ARF GTPase 4)
- SMURF1 (SMAD specific E3 ubiquitin protein ligase 1)
- CYB5B (cytochrome b5 type B)
- MSN (moesin)
- RNASE1 (ribonuclease A family member 1, pancreatic)
- INPP5D (inositol polyphosphate-5-phosphatase D)
- P4HA1 (prolyl 4-hydroxylase subunit alpha 1)
- NBEAL1 (neurobeachin like 1)
- PHLDA1 (pleckstrin homology like domain family A member 1)
- FAM107B (family with sequence similarity 107 member B)
- ANXA2 (annexin A2)
- GBE1 (1,4-alpha-glucan branching enzyme 1)
- ITCH (itchy E3 ubiquitin protein ligase)
- LAMC2 (laminin subunit gamma 2)
- CLMP (CXADR like cell adhesion molecule)
- PDXDC1 (pyridoxal dependent decarboxylase domain containing 1)
- MORF4L2 (mortality factor 4 like 2)
- ITGB1 (integrin subunit beta 1)
- KRT8 (keratin 8)
- PARD3 (par-3 family cell polarity regulator)
- ZCCHC7 (zinc finger CCHC-type containing 7)
- UBE2R2 (ubiquitin conjugating enzyme E2 R2)
- TMEM263 (transmembrane protein 263)
- LAMA4 (laminin subunit alpha 4)
- PDLIM5 (PDZ and LIM domain 5)
- NAB1 (NGFI-A binding protein 1)
- MBNL1 (muscleblind like splicing regulator 1)
- KCTD9 (potassium channel tetramerization domain containing 9)
- FERMT1 (FERM domain containing kindlin 1)
- ATG16L1 (autophagy related 16 like 1)
- PRRC1 (proline rich coiled-coil 1)
- RHOA (ras homolog family member A)
- PPDPF (pancreatic progenitor cell differentiation and proliferation factor)
- MAP1LC3B (microtubule associated protein 1 light chain 3 beta)
- SULF2 (sulfatase 2)
- MCL1 (MCL1 apoptosis regulator, BCL2 family member)
- CDK13 (cyclin dependent kinase 13)
- EGFR (epidermal growth factor receptor)
- CCNK (cyclin K)
- PDE4D (phosphodiesterase 4D)
- RIOK3 (RIO kinase 3)
